Set: LJP006 HA1E 24H-THZ-2-98-01-10
Species: Homo sapiens
Database: Enrichr library LINCS L1000 Chem Pert
Set type: genes differentially expressed after treatment with a drug or compound
Resource: https://clue.io/

Up-regulated or higher (60):
- LTBP1 (latent transforming growth factor beta binding protein 1)
- ANKRD10 (ankyrin repeat domain 10)
- ARL4C (ARF like GTPase 4C)
- NDFIP1 (Nedd4 family interacting protein 1)
- RNF128 (ring finger protein 128)
- BMP2 (bone morphogenetic protein 2)
- NMRK1 (nicotinamide riboside kinase 1)
- PRKAR2B (protein kinase cAMP-dependent type II regulatory subunit beta)
- TOB1 (transducer of ERBB2, 1)
- TGOLN2 (trans-golgi network protein 2)
- SEL1L3 (SEL1L family member 3)
- APLP2 (amyloid beta precursor like protein 2)
- RPS4Y1 (ribosomal protein S4 Y-linked 1)
- GAA (alpha glucosidase)
- HEBP1 (heme binding protein 1)
- IGFBP6 (insulin like growth factor binding protein 6)
- DDX3Y (DEAD-box helicase 3 Y-linked)
- NLRP2 (NLR family pyrin domain containing 2)
- FAH (fumarylacetoacetate hydrolase)
- TSPAN4 (tetraspanin 4)
- FLOT1 (flotillin 1)
- KCTD12 (potassium channel tetramerization domain containing 12)
- LAMP3 (lysosome associated membrane protein 3)
- DCAF10 (DDB1 and CUL4 associated factor 10)
- FCGRT (Fc gamma receptor and transporter)
- LUC7L3 (LUC7 like 3 pre-mRNA splicing factor)
- NEFL (neurofilament light chain)
- TPK1 (thiamin pyrophosphokinase 1)
- CFB (complement factor B)
- ABL1 (ABL proto-oncogene 1, non-receptor tyrosine kinase)
- IQGAP1 (IQ motif containing GTPase activating protein 1)
- PPFIBP1 (PPFIB scaffold protein 1)
- ITPR3 (inositol 1,4,5-trisphosphate receptor type 3)
- ITGA3 (integrin subunit alpha 3)
- ID1 (inhibitor of DNA binding 1)
- LEPR (leptin receptor)
- PRKDC (protein kinase, DNA-activated, catalytic subunit)
- SIRT3 (sirtuin 3)
- RAB13 (RAB13, member RAS oncogene family)
- SLC67A1 (solute carrier family 67 member 1)
- TASOR (transcription activation suppressor)
- C1RL (complement C1r subcomponent like)
- PMP22 (peripheral myelin protein 22)
- RMND1 (required for meiotic nuclear division 1 homolog)
- KIF20A (kinesin family member 20A)
- HOOK2 (hook microtubule tethering protein 2)
- DDIT4 (DNA damage inducible transcript 4)
- MTDH (metadherin)
- CLEC11A (C-type lectin domain containing 11A)
- H3-3B (H3.3 histone B)
- PTGS1 (prostaglandin-endoperoxide synthase 1)
- OLFM1 (olfactomedin 1)
- EREG (epiregulin)
- SKAP2 (src kinase associated phosphoprotein 2)
- CHI3L1 (chitinase 3 like 1)
- PRDX2 (peroxiredoxin 2)
- AHNAK2 (AHNAK nucleoprotein 2)
- SOX4 (SRY-box transcription factor 4)
- C1R (complement C1r)
- FGFR3 (fibroblast growth factor receptor 3)

Down-regulated or lower (122):
ACSL1, ACSL3, ADRB2, ALCAM, ALDH1A3, AMD1, AMIGO2, APOD, AQP3, ARHGDIB, ATP6V1D, AZGP1, BAG3, CAP2, CBR3, CCDC86, CCL2, CD24, CDC42EP3, CFLAR, CKAP4, CLDN3, CREB3L1, CSRP2, CST1,
CX3CL1, CYP1B1, CYTH1, DDAH1, DHCR7, DKK1, DLC1, EDN1, EFHD1, EGF, EGR1, EHD1, F3, FADS2, FASN, FBLN5, FDFT1, FERMT2, GADD45A, GATA6, GREB1, GYG1, HERPUD1, HMGCR, HMGCS1,
ICAM1, IDI1, IFI27, IGFBP3, INHBA, INSIG1, ISG20, ITGA6, KLF2, KLF6, KLF7, KRT6B, LDLR, LITAF, LMCD1, LSS, MAP1B, MAP3K8, MBP, MCAM, ME1, MEIS2, MFAP5, MIR22HG, MOK,
MSMO1, MTHFD2, MTSS1, MYC, NAV3, NEDD9, OXTR, PALLD, PAPSS2, PDGFRA, PEG10, PFN2, PIP, PLAT, PLP1, PTGDS, RFTN1, RGS4, RGS5, RPS11, RSU1, S100A11, SC5D, SCD, SCGB1D2,
SCGB2A1, SCGB2A2, SERPINE1, SGK1, SLC25A4, SLC7A5, SMURF2, SQLE, TACSTD2, THBS1, THY1, TMSB15A, TNIP1, TPM1, TRIM8, TUBB2A, UAP1, UCHL1, UCP2, VEGFC, XBP1, XIST
